Organism: Rattus norvegicus
Source: Enrichr library DrugMatrix
Set type: genes differentially expressed in rat or human cells and tissues after a compound
Resource: https://ntp.niehs.nih.gov/drugmatrix/

Up-regulated or higher (296):
Lamtor1, Slc25a10, Acaa1b, Trap1, Cideb, Nme1, Rps20, Farsb, Polr2i, Dpys, Myd88, Perp, Tmed10, Alb, Katnbl1, Ndufa3, Anapc2, Yars1, Gdf15, Atp5pb, Bri3, Tram1, Vps33b, Spon2, Npm1,
Igfbp2, Lurap1l, Eci3, Stard10, Park7, Atp5mc3, Amacr, Rpl18, A2m, Yipf1, Pkp2, Afg3l2, Swi5, Luc7l2, Alad, Pdlim1, Nedd8, Serping1, Serpina3n, Gabarap, Mat1a, Pgap6, Dynll1, Gars1, Usp5,
Pemt, Cyp1a2, Fbp1, Mbl1, Clpp, Cxcl1, Araf, Arg1, Atp5po, Pgam1, Ndufb7, Spcs3, Mtch2, Nherf1, Junb, Col18a1, Tmt1a, LOC679725, Rex1bd, Sars1, Serp1, Stap2, Mrpl17, Rps17, Gnpnat1,
Rps11, Sod2, Acads, Cox19, Grhpr, Ciapin1, Ethe1, Hmg20b, Orm1, Ctsl, Smim14, Apoe, Naxe, Bzw1, Kcna2, Etf1, Manf, Apoa2, Fabp7, Mtarc1, Dazap1, Arhgap8, Gadd45a, Manba, Slco2b1,
Eif3g, Hacl1, Lsr, Trappc6a, Bckdhb, Tmem248, Sec23b, Sparc, Eif3h, Itih4, RGD1561181, Cops9, Use1, Slc10a1, Esd, Rack1, Agt, Rps6, Tpt1, Rps19, Alas1, Oxa1l, Micos10, Tuba1b, LOC685548,
Tpsb2, Slc7a12, Cyp2c22, Abhd14b, Iars1, Cisd1, Rpl10a, Sar1b, Bkgd, Mtarc2, Slc7a7, Inmt, Btf3, Hadh, Tmem176a, Gmppa, Cyp1a1, Xylb, Ftcd, Cyp2c11, Psmb3, Slc37a4, Tmem205, Plau, Rpl23,
Rpl10, Rbm25l1, Lrpprc, Ubl4a, Cyb5a, Anapc5, Atp5f1a, Rpl6, Glyatl2, Ubqln1, Osbpl9, Nob1, Eef1g, RGD1564906, Tmed2, Ncln, C13h1orf115, Haao, Tsku, Gamt, Sdhb, Degs1, Mgmt, Sult1b1, Slc2a2,
Pabir1, Shb, C1qbp, Pttg1ip, Slc17a5, Rrp7a, Srm, Ephx1, Cd14, Icam1, Psmd6, Slc22a18, Fgb, Klkb1, Rpl32, Slc22a7, Adh4, Pfkfb1, Naxd, Atp5f1d, Rps8, Shmt2, Tnfrsf9, Sds, Slc22a1,
Cyp3a23-3a1, Ptpn7, Ace, Bsg, Acox2, Acp2, Cyp2c6, Id3, Rpl21, Nr0b2, Stbd1, Pcsk6, Cyp3a18, Rps10, Avpr1a, SULT1C1, Hsd17b2, Osgin1, Eif2s1, Vps51, Chrna1, Fkbp11, Adtrp, Acadvl, Stat3,
Arhgef7, Thnsl2, Leng9, Cp, Uqcrh, Aox1, Aspg, Ndufb8, Cpn1, Cyp2a2, Ghdc, Tmed9, Rps3a, Jade1, Azgp1, Rps15, Agxt2, Nipsnap1, Eif2s2, Dio1, Wbp1l, Dhrs3, Sec11a, Rpl39, Pxmp2,
Tln2, Nsa2, Zeb1, Eif4ebp1, Acox1, Abcb11, Cyp26b1, Nupr1, Net1, Ivd, Enpp2, C9, Hsd3b7, Hspa8, Tnf, Pbld1, Apoa1, Rai14, Herpud1, Puf60, Nradd, Ndufb11, Chac1, P4hb, Rpsa,
Asic3, Mrps5, Gsta2, C8b, As3mt, Gne, Slc38a3, Ccng1, Gc, Ndufb5, Ndufa10l1, Urah, Sdc2, Rnf139, Emc3, Tnfrsf1a, UGT1A6, Eef2, Nme2, Mrfap1, Nrbp2

Down-regulated or lower (304):
Aadac, Aadat, Abhd2, Abi1, Acaa2, Acadl, Acadm, Acly, Acsl1, Acsl3, Acsl4, Acsm2, Acss2, Acta2, Actl6a, Adamts1, Adh1c, Adi1, Adipor2, Adora3, Agpat2, Ahcy, Akr1a1, Akr1c14, Alcam,
Aldh3a2, Aldh6a1, Ammecr1l, Ang, Ankrd13c, Anpep, Apcs, Apoa5, Apoc1, Arhgef19, Asgr1, Tat, Atp1b1, Baat, Babam2, Bmal1, C18h18orf32, C1qb, C1s, C2, C3, C4bpa, C4bpb, Ca3, Carhsp1,
Cavin3, Ccdc126, Ccl6, Cd302, Cd74, Cdc42, Cdc50a, Cdo1, Ces1c, CES5, Chka, Chkb, Chpt1, Churc1, Clic2, Clk4, Clta, Cmbl, Cmpk1, Comt, Cox5a, Cox7b, Cpb2, Crem, Csad,
Csrp1, Cth, Ctla2a, Ctsc, Ctsf, Ctsh, Ctss, Cxcl12, Cxxc5, Cycs, Cyp2e1, Cyp4f6, Cyp51, Cyp7a1, Cyp8b1, Dapk1, Decr1, Depp1, Dnaaf9, Dnase1l3, Dstn, Dynlt3, Ebp, Echs1, Eef1b2,
Egfr, Ei24, Eif4g2, Eif5, Enpep, Fabp1, Fads1, Fads2, Fahd1, Fam162a, Fasn, Fbxo9, Fdft1, Fetub, Fth1, G0s2, G6pc1, Gbe1, Gck, Gckr, Gclc, Gda, Gdi2, Gjb1, Gjd2,
Glod5, Glul, Gnmt, Gstm1, Gsta3, Gstt3, H1f0, Hacd2, Hal, Hao2, Hebp1, Hmga2, Hmgcr, Hmgcs1, Hnrnpm, Hp, Hrg, Hsd17b10, Hsd17b6, HSD3B, Hspa5, Htra1, Iah1, Id2, Idi1, Ier2,
Inhbe, Insig2, Isca2, Itih3, Kank1, Kctd6, Khk, Pnp, Kynu, Lamp1, Lcat, Ldha, Ldhal1, LOC120101643, LOC302085, Lss, Ltap1, Lypla1, Mag, Man1a1, Map2k5, Mfsd2a, Mpc1, Mpnd, Mrpl16,
Mrps7, Msmo1, Mvd, Mvk, Nae1, Nap1l4, Nedd4, Nfe2l2, Nlgn2, Npc2, Nptxr, Nr1h4, Nrep, Nsdhl, Nt5e, Nubp1, Pah, Papss2, Pck1, Pdcd2, Pdcd6, Pdcd6ip, Pdia4, Pdia5, Pecr,
Pgk1, Pgrmc1, Pgrmc2, Phb2, Pigr, Pitpnb, Pkdcc, Pklr, Plbd2, Plg, Plk2, Plpp3, Pmvk, Pnrc1, Polg2, Pon1, Popdc2, Ppa1, Ppp1cb, Ppp1r3c, Prdx1, Prodh2, Prph, Psma1, Psma4,
Psma5, Psma6, Psmb10, Psmb4, Psmc2, Psmd2, Psmd5, Psme1, Pts, Ran, Rarres2, Rbis, Rbp1, RGD1565157, Rida, Rnase4, Rpl12, RT1-Da, RT1-DMb, Sc5d, Sccpdh, Sdf2l1, Selenof, Selenop, Serf2,
Serpina10, Serpina3c, Serpina3m, Sert1, Sigmar1, Slc19a2, Slc25a25, Slpi, Snrnp25, Son, Spp2, Sqor, Srd5a1, Stac3, Sub1, Sult1a1, Sult1e1, Sult2a1, Sumo3, Sypl1, Tbce, Tcp1, Tent2, Tfrc, Timm10,
Timm13, Tmed7, Tmem14c, Tmem254, Tmem256, Tmem97, Trir, Tsc22d1, Tspan12, Tspan31, Tst, Tubb4b, Txn1, Tyrobp, Ubl3, Ubxn6, Ugdh, Ugt2b15, Upb1, Vdac2, Vdac3, Vegfa, Vkorc1, Vtn, Wfdc2,
Xpo7, Zfp260, Zfp36l1

Set: Fluconazole-394 mg/kg in Corn Oil-Rat-Liver-1d
